Organism: Homo sapiens
Source: Enrichr library LINCS L1000 Chem Pert
Set type: genes differentially expressed after treatment with a drug or compound
Resource: https://clue.io/

Up-regulated or higher (37):
- SYNM (synemin)
- TLR4 (toll like receptor 4)
- MAGEA3 (MAGE family member A3)
- MSLN (mesothelin)
- CEACAM5 (CEA cell adhesion molecule 5)
- CD55 (CD55 molecule (Cromer blood group))
- HSPA6 (heat shock protein family A (Hsp70) member 6)
- IGLL1 (immunoglobulin lambda like polypeptide 1)
- SMC1A (structural maintenance of chromosomes 1A)
- CHST15 (carbohydrate sulfotransferase 15)
- UBE3B (ubiquitin protein ligase E3B)
- LPAR6 (lysophosphatidic acid receptor 6)
- NR4A2 (nuclear receptor subfamily 4 group A member 2)
- KCTD5 (potassium channel tetramerization domain containing 5)
- ALDH1A2 (aldehyde dehydrogenase 1 family member A2)
- NUSAP1 (nucleolar and spindle associated protein 1)
- PLAGL1 (PLAG1 like zinc finger 1)
- CHMP6 (charged multivesicular body protein 6)
- SELENBP1 (selenium binding protein 1)
- TLE4 (TLE family member 4, transcriptional corepressor)
- CEACAM6 (CEA cell adhesion molecule 6)
- OLFM4 (olfactomedin 4)
- BST2 (bone marrow stromal cell antigen 2)
- CEMIP (cell migration inducing hyaluronidase 1)
- DDIT4 (DNA damage inducible transcript 4)
- EYA1 (EYA transcriptional coactivator and phosphatase 1)
- AKR7A2 (aldo-keto reductase family 7 member A2)
- SLC7A11 (solute carrier family 7 member 11)
- ASS1 (argininosuccinate synthase 1)
- PEG10 (paternally expressed 10)
- COCH (cochlin)
- TFF3 (trefoil factor 3)
- PCP4 (Purkinje cell protein 4)
- PAPSS2 (3'-phosphoadenosine 5'-phosphosulfate synthase 2)
- TRIL (TLR4 interactor with leucine rich repeats)
- KCTD12 (potassium channel tetramerization domain containing 12)
- PRUNE2 (prune homolog 2 with BCH domain)

Down-regulated or lower (21):
- ACKR3 (atypical chemokine receptor 3)
- RPL37A (ribosomal protein L37a)
- SORD (sorbitol dehydrogenase)
- S100A8 (S100 calcium binding protein A8)
- BAALC (BAALC binder of MAP3K1 and KLF4)
- ST3GAL5 (ST3 beta-galactoside alpha-2,3-sialyltransferase 5)
- CD24 (CD24 molecule)
- PLAU (plasminogen activator, urokinase)
- ITGA6 (integrin subunit alpha 6)
- CDC42 (cell division cycle 42)
- RAC2 (Rac family small GTPase 2)
- CXCL14 (C-X-C motif chemokine ligand 14)
- PFN2 (profilin 2)
- MT1E (metallothionein 1E)
- GLIPR1 (GLI pathogenesis related 1)
- KRT14 (keratin 14)
- CAV1 (caveolin 1)
- SDC4 (syndecan 4)
- PODXL (podocalyxin like)
- F3 (coagulation factor III, tissue factor)
- SRC (SRC proto-oncogene, non-receptor tyrosine kinase)

Gene list: LJP005 PC3 24H-PF-477736-0.37
